Organism: Homo sapiens
Source: Enrichr library LINCS L1000 Chem Pert Consensus Sigs
Set type: genes differentially expressed after treatment with a drug or compound
Resource: https://maayanlab.cloud/sigcom-lincs/#/Download

Up-regulated or higher (249):
ABHD3 ADCY3 ADIRF AGT AIMP2 AKAP7 AKR7A2 ALAS2 ALDH1A3 ALG6 ALOX5 ANPEP APBB2 APLP2 APOBEC3B APOE ARG2 ARPC1B ASNS C2CD5 CCDC92 CCK CCL19 CCND1 CCND2
CCNG2 CD44 CD9 CDC45 CDCA4 CDH11 CDK1 CDKN2C CENPU CFD CHMP6 CHN1 CILP CITED2 CLEC11A COL1A2 COL6A3 COTL1 CPA3 CRISPLD2 CSRP1 CXCL13 CYB5A CYP4B1 DBI
DCK DLD DLGAP5 DNAJA3 DNMT1 DTL DUSP6 EEF1E1 EFHD2 EMP2 ENOPH1 EPHA3 EPHB2 ERLIN2 ESRP1 EVA1B FBLN1 FBXO21 FDXR FEN1 FGFR3 FIS1 FJX1 FOXF1 FOXM1
FXYD5 G0S2 GABBR1 GALE GALNT3 GAS7 GDF15 GGH GINS1 GINS2 GNG11 GPRASP1 GUCY1B1 GUSB HAT1 HAUS3 HBB HBD HDHD5 HEPH HGF HIC2 HIRA HMBS HMGB2
HMGB3 HMMR IGF1 IMPA2 INPP5A ISYNA1 ITGA6 ITM2A JPT1 KCNE4 KCNK3 LEF1 LGALS1 LRIG1 LSM5 LXN MAD2L1 MAMLD1 MARCKSL1 MBTPS1 MCM5 MCM6 MCM7 MDK MELK
MICAL2 MMD MRPL40 MRPL58 MRPS2 MSLN MT1E MT1F MT1G MT1H MT1M MTERF3 MUC1 MYBL1 NANOG NBL1 NCAPD3 NEFH NETO2 NFATC4 NFE2L3 NFKB2 NID1 NPTX1 NPTX2
NUP107 NUP85 NUSAP1 OIP5 OLFM4 OLFML3 OSBPL3 PAEP PCLAF PCNA PCP4 PCSK1 PDGFA PHLDA1 PKP2 PLA2G12A PLEKHF2 PLIN2 PNMA1 POGLUT2 POLE2 PPARG PPP3CA PRDX2 PRIM1
PRPS2 PSPH PTGER3 PUF60 PXDN RAD51C RAI2 RAMP1 RANBP1 RBP1 RFC3 RGCC RRM2 SATB2 SCG5 SCNN1A SERPINA6 SERPINF1 SERPINI1 SFI1 SGK1 SIRT3 SLBP SLC16A5 SLC24A3
SLC30A1 SLC37A4 SLC7A8 SMC1A SMTN SNAP25 SNAP29 SNRPD1 SPON1 SPON2 SPRY2 SST STEAP1 SUV39H1 SYBU TBC1D16 TBX3 TCF21 TEAD4 TFRC TGIF1 THY1 TIMP1 TMEM106B TMEM158
TMT1A TPSAB1 TPSB2 TRHDE TRIB2 TSPAN12 TSPAN4 TSPAN5 TTC39A TXNDC9 TYMS VRK1 WASF1 WASHC4 WT1 WTAP XYLT1 ZBTB18 ZDHHC4 ZFAND1 ZFP36L1 ZFPM2 ZNF239 ZWINT

Down-regulated or lower (246):
ABCA6, ABCA8, ABCC5, ABITRAM, ABLIM1, ACKR3, ACP6, ACSL3, ADAMTS1, ADO, AHCYL2, AIM2, AKR1B10, AKR1C1, AKR1C2, ALCAM, ALDH1A1, ALDH3A1, ALOX5AP, AMIGO2, ANGPT1, APOL1, AQP1, ARF4, ARL6IP5,
ATF3, ATF7IP, ATP6V0E1, AUTS2, BBX, BCL2A1, BMI1, BMP2, BRD2, CAP1, CARMIL1, CASP10, CASP2, CCNB1IP1, CD14, CDA, CEACAM6, CFH, CH25H, CHST15, CIAO3, CLDN8, CLU, COG7, COL4A5,
COL4A6, COL9A2, COPA, COX6B1, CRIP1, CRYAB, CSDE1, CSF1, CSRP2, CX3CL1, CX3CR1, CXCL1, CXCL2, CXCL3, CXCL5, CXCL8, CYB5R2, CYP1B1, CYP24A1, DDX3Y, DEFB1, DEPP1, DIPK1A, DKK1, DNAJC1,
DPYD, DRC9, DYNC1LI2, E2F2, EFHD1, EGR2, EIF3A, ELF5, EZR, FGF1, FHL1, FMO2, FNBP1, FNDC3B, FRMD4B, FXR1, G6PD, GABRP, GALNT2, GAS1, GBP2, GCNT1, GIMAP4, GNAS, GOLGB1,
GPER1, HDLBP, HLA-B, HLA-DRB1, HPGD, HSP90B1, HSPA6, IFI16, IFI27, IGFBP6, IKZF1, IL13RA2, IL1B, IL1RN, INSR, IRS1, ITGAE, JAM2, JCHAIN, JMJD6, KCNN4, KDELR1, KDM5D, KLF2, KLF6,
KLHL24, KLK11, KMO, KRT14, KRT15, KRT16, KRT17, KRT5, KRT7, KYNU, LITAF, LTF, MAGEA3, MAGEA6, MAOB, MARCKS, MBP, MED1, MIA, MMP7, MORF4L2, MYLK, NAPA, NEBL, NEDD9,
NFASC, NR3C1, NRBF2, ODAM, OXTR, PADI2, PALLD, PALMD, PARD3, PDLIM1, PEG10, PFKL, PI3, PIEZO2, PINK1, PIP, PJA2, PLA2G2A, PLCG2, PLEKHM1, PMM2, PNKP, PPA1, PPFIBP2, PRDX1,
PROM1, PRSS21, PRTN3, PTOV1, PTPN7, PTPRK, PTPRZ1, PWP1, RABAC1, RABGAP1, RBPJ, RCAN1, REEP5, RETREG1, RHOA, RNF167, ROPN1B, RTN4, S100A7, S100A8, SCGB1A1, SCGB2A2, SEC13, SELE, SEMA4D,
SERINC3, SERPINA3, SERPINA5, SIX2, SLAMF7, SLC12A2, SLC16A1, SLC1A1, SLC2A10, SLC2A5, SLC39A6, SLC6A14, SLC7A7, SLPI, SOX10, SOX11, SPP1, SSR3, ST6GALNAC2, STAC, SYNM, TARP, TCN1, TFG, TGFBR3,
THBD, TLR4, TM9SF3, TMBIM6, TNFRSF17, TNFSF10, TOX3, TPD52, TPM2, TREM1, TUBB2A, TUBB2B, TXNIP, UGT2B4, USP47, VDAC1, VNN1, VWA8, XPO7, YIPF5, ZFAND5

Set: Tebipenem
